# UNCX

Organism: Homo sapiens
Source: Harmonizome dataset LINCS L1000 CMAP CRISPR Knockout Consensus Signatures
Set type: gene perturbation
Association: gene-gene associations by differential expression of gene A following perturbation of gene B
Measurement: gene expression by L1000 assay

UNC homeobox.  (NCBI Entrez Gene Database, 340260)

Increased expression (250):
ZDHHC6, IMPA2, AKR7A3, MAP7, AKR7A2, ENPP2, SELENOP, SORD, SIRT3, TMEM176B, ZBTB18, CXCL9, GJA1, CTNND1, TMEM106C, NTS, EZR, RARRES2, RAD23B, CIAO3, SLC25A1, MAP3K5, CPS1, NUSAP1, EPHX2,
BLNK, SLC6A8, NHERF1, GLO1, THY1, HOXC6, LGALS2, BIRC5, RBM47, NQO2, GATM, ANKS1B, VCAM1, PAK1, TFF1, ADAM28, LUM, AMDHD2, CRLF1, DHRS11, CALD1, RAB25, CCNA2, H1-0, RPS5,
ASF1B, DLGAP5, IGFBP5, FCER2, NDC80, GSTT1, DCXR, TOP2A, CA9, FANCG, CEP55, TIMELESS, FGFR3, CA2, EIF2AK2, PEX3, EVL, AKAP7, OLFM1, RAPSN, CHN1, RESF1, CD40, HNMT, RACGAP1,
LGALS4, RHOH, CXCL13, SULT1C2, GOLM1, HLA-DPA1, SPINT2, SEPTIN10, MMP12, TMEM176A, PAFAH1B3, AURKB, RPS4Y1, BANK1, TST, PALLD, SMCO4, NT5DC2, SHTN1, GLOD4, RANBP1, EPHB2, CDC20, SRSF1, DYNLT1,
SLC16A1, SMCHD1, DHCR7, PRDX3, TMEM14A, STMN1, ALDOB, NMU, LIG1, PRDX2, ECI2, GBP2, PLA2G7, NFKBIE, LMNB1, TMT1A, TOM1L1, PFKL, RNASEH2A, RAB20, NBL1, PSMC3, CHST2, RNASE6, GLUL,
LPCAT1, POLE2, CPE, KIF20A, FOXF1, EIF4G1, EZH2, RHOA, PSRC1, HMGB1, ITGB3BP, TRMT5, SLC7A8, DDAH1, IRF8, NEK2, FOXM1, CTSZ, KRT18, TMEM106B, PRC1, DNAJA3, MARCHF8, IFRD2, DCK,
PDCD6, TMEM38B, RPA3, HDHD5, CLEC10A, GALNT12, AHCYL1, ALG8, ACAT2, TK1, MTA1, ZDHHC4, MSH2, TTLL12, MCM6, DNAJC12, CDK1, NCAPD2, ACTL6A, RNF141, PGGHG, PGM1, NAT1, TACC3, STOML2,
GBP1, OIP5, HPN, COL4A3, MOCS2, MGAT4B, LYZ, MYBL2, SRP9, TKFC, SPAG5, CERK, DEAF1, RAB13, TSPAN6, DUT, NPM3, CHKB, RAC3, CD2, EVA1B, ILF2, COL1A2, NSMF, GAS2L1,
RFC4, PCK2, AURKA, ADAMDEC1, PACSIN2, CAPZB, AKT1, NRGN, MICU2, CDC42BPB, DGS2, UQCRC1, TNFRSF14, CSRP3, SFTPB, BDH1, MTG1, MPP1, CD209, PCK1, RHOB, LRBA, EPHA1, TTC3, TBC1D9,
PCLAF, EPHB6, SULF1, FKBP10, CDHR5, CD151, ABHD10, TENT4A, MBOAT7, XRCC6, SFTPA2, STX7, CDCA4, ALPL, ACADM, ZNF586, CCNB2, CDC42EP4, SIAH2, GNAO1, SNX5, NUDT1, DHCR24, CDH11, PPP2R5C

Decreased expression (250):
TFPI2 GNAS PROM1 CXCL8 APOD SRPX HSPA1A MX1 CYP4B1 SCGB2A1 IFI27 C3 NIBAN1 TSPYL5 JMJD6 LGALS3BP FN1 AKR1C2 SLPI SOX10 CHP1 TNFAIP3 KRT15 DCHS1 GABRP
MT1X IFRD1 HTRA1 TENT5A TGFBR3 SVIL KRT5 PHLDA1 IER5 NRCAM CTSD PLEKHB1 GOLGA8H PIP SYNM ABCA8 GPRC5A KRT14 TAC1 CYP1A1 DLK1 SYNGR3 ISG15 SCG5 ANXA1
TGFA S100A11 CXCL1 THBS1 CDKN1A IFI6 FABP4 CRISP3 LAMC1 COCH CX3CR1 TCN1 TNFRSF10B ATF3 ZBTB10 FABP5 ARMCX3 CDH2 TPPP3 MIR22HG SCGB2A2 STK10 HMOX1 KRT23 COL9A2
MIA AQP3 NOTCH2NLA SGCE ELF1 ZIC1 KLHL21 IFI44L GADD45A PTHLH GEM HSPB8 ACTG2 SAMD4A MMP7 CRYAB MX2 PPP1R15A NRIP3 OAS2 PTK2B RPS27L UCP2 FXYD5 SERPINB2
PCOLCE2 MPDZ PNMA2 MYH11 ANKRD11 FCGBP PLLP GPM6B PLP1 CXCL5 PHLDA3 COL9A3 PLK2 DNMT3A XIC PLAUR VLDLR AKR1C1 OAS1 LCN2 NCALD MCAM PITX3 LGR5 SOX11
SORBS1 LAMC2 PRRC2C PUF60 MAP1LC3B BCAT1 ABCA1 MKNK2 SEMA3C JAG1 TMEM87A CFB DDIT3 LARP6 DKK1 TMEM255A RGS4 S100A8 CRABP1 ARID4A YPEL5 ADH1B S100B S100A10 CELF2
SEMA5A CEBPB ITIH5 FNDC3B TRIM29 ELF5 PADI2 TATDN2 ARHGEF2 UCHL1 TIMP4 BMP7 ARMCX1 HERC6 ECM1 SLC19A2 ZNF721 NAMPT CDC42SE1 UBE2L6 BRD2 TBC1D8 EGR1 SHB INPP4B
TM4SF1 CSRP1 ARPC1B GSPT2 AHR CDH6 ITM2A RCAN1 TUFT1 ATP5F1E RRAD TIPARP CHD7 DNAJC2 ADGRL2 KRT10 BTG1 IL6 SPRY2 LAMB1 SCPEP1 RAPGEF2 COQ10B PAM ATP1A2
PTK2 SLC12A2 PER2 PNMA8A VPREB1 INAVA HBEGF WWTR1 SUCO HOMER1 RELN LIPG SH2B3 EGR2 FEZ1 FAM13B ADAMTS1 F3 RET PELI1 HSPA6 USP3 IKBKE MMP10 OLFML2A
CSTA PFN2 PPIB ZNF512B S100P CREBBP GPX7 FAR2 MT1F GAD1 DYNLL1 GYG1 MMP8 RSAD2 ITGAM ZNF394 TCIM FOXO1 STK26 SLC2A3 ZBTB16 HERC2 G0S2 HSPH1 MAP4K4

Link: https://ncbi.nlm.nih.gov/gene/340260
